# PPAR-Beta_DELETION_GDS4320_363_mouse_Pancreatic beta-cells

Organism: Mus musculus (genes given as human orthologs)
Source: Harmonizome dataset GEO Signatures of Differentially Expressed Genes for Gene Perturbations
Set type: gene perturbation
Association: gene-gene associations by differential expression of gene A following perturbation of gene B
Measurement: gene expression by microarray

Increased expression (275):
MYBPC1, ICE2, TRIM15, PROS1, ZFP36, FBLN7, SAA1, CPXM2, PLA2G7, CISH, GATM, CRISPLD2, SYCE2, ENAH, PUF60, SGTA, ATP6AP2, LCN2, DCT, ACOD1, CD276, NONO, NSD3, AICDA, EXOC8,
DAPP1, IFIT3, CCDC125, FGA, MCM3, LIG3, HDAC10, GBP6, SCN9A, LCP1, KCNK10, WIPI1, FMO1, GPR50, SYTL3, FIBIN, IVD, RNF150, PDE7B, ACBD5, SCN3B, NEB, UPK3B, WASHC5, NHERF2,
WNT5B, PDCD2, CLDN8, MYL6B, ZGLP1, CSF2RB, MYO3A, CXCL6, SOCS2, RPA2, FAXC, ERBB2, ARFRP1, C3, KCNE4, HS2ST1, GREM2, SFTPD, SOAT1, TMEM47, SNTG2, HOOK1, SRBD1, FARSB, PLEKHN1,
AK4, HLA-DMB, ID4, TNFRSF11B, RETREG1, RWDD1, ATP8B1, COPS7A, RAP2B, ESRP1, CSF2RA, MRGPRX2, DERL3, KCNA2, TPD52L1, MFAP3L, P2RY14, BCAT1, AVIL, ZC3H12D, ABCD4, APOB, TPH2, PPP4R3B, TAF6L,
ADORA2B, ENDOU, IFIT2, CXCL10, POC1B, RSAD2, KRTAP13-1, PLAU, LRATD1, RAB3C, RNF139, CBLB, HCN1, SYT10, CNTNAP4, SAT1, SPATA19, RHBDD1, EPB41L4A, C1QC, SNCG, LRRTM2, PENK, PNMA5, IL6,
MEDAG, RBP1, ENTPD2, C2CD4B, SLC41A2, FGL2, CFTR, SYNE2, TNIP1, NUP93, AFP, TMEM207, LSM12, GABRA2, XIRP1, SLC2A13, MRC1, TIMM10B, IFT43, LIMCH1, CLDN2, ARPC1B, ADGRG6, GADD45B, DPM1,
ENPP2, LGMN, NAA35, SLC25A45, LSP1, XDH, CRYBB3, GDPGP1, ALDH9A1, PRR5L, POT1, MYOG, SUN2, RPH3A, AASS, IL1RAP, TRIM54, PARD3, BARD1, RPL38, UBR2, SLC7A7, GSTM3, GATAD2B, CDH6,
EFNA5, PPTC7, PTGER3, RAX, PUS10, RERG, CHST9, AKIRIN2, MCTP1, KARS1, B3GALT1, IGFALS, SLC9A3, COPB2, RNF152, COX15, RPS6KA5, PLET1, RASGRP1, TBC1D2B, SPIC, ZNF622, ETFRF1, GPM6A, GPC6,
SLC6A20, PIMREG, ADM2, TMEM178A, PSTPIP2, OAT, GDF3, ACVR1C, ABTB2, GEM, PANK2, EHHADH, PDPK1, AQP4, MAP7D2, PLPPR5, FHIP1B, TIMM17A, SPRR1A, ZNF281, GAD2, ST14, GPHN, PTGER4, RIGI,
CNTN3, LRTM1, TNFAIP8, MORC1, LONRF3, TXNL4A, CACNG6, MTMR10, FAM163A, TBC1D22A, ICAM1, KCNJ5, GPR45, WNT8B, SYNPR, NRIP1, TIFA, LNPEP, TPH1, GFRA3, RSPO2, BLTP3A, ADM, B3GALNT1, AHNAK,
CNOT6L, PLIN4, CA5B, ALS2, DIPK1A, GSKIP, DMWD, MAGEA11, PSPH, TEAD1, PHLPP2, CRIP1, TTC5, ADARB2, ABCA8, GPHA2, CYC1, DNAH8, SERINC5, RPL4, PPP2R2B, RLBP1, TMEM40, SPACA1, MATN2

Decreased expression (199):
KCNJ12, TH, SPINK1, SGCD, ADAMTS16, AQP8, VSNL1, ANKUB1, SRSF10, PLEKHH1, PCP4, MUS81, STAT6, SOWAHA, CUZD1, MRAS, MLXIPL, CLCNKA, CHD5, SV2C, TMEM107, CTXN3, AARD, ENDOD1, ETV1,
CUL4A, CTPS2, NT5DC2, SLC17A3, DGCR8, COL27A1, TBL1XR1, STXBP2, DMBT1, SMOC1, S100A6, ANPEP, KATNIP, CEL, AHCYL1, BCORL1, SPAG8, FEV, TNR, NOX4, SPSB4, ADORA1, EIF3E, JUP, RAB6B,
NUP42, DAPL1, CPA2, UNC5C, ZG16, FSD1, MLPH, GHSR, ARL13A, ZNF260, NECAB2, NNAT, FGF2, EXOC3L1, RPL19, ADAMTS2, CLP1, RHOA, HSPA12B, PTF1A, CRISPLD1, ANGPTL3, DGCR2, CPB1, IGF2,
GC, CRACDL, NAALADL1, PCSK9, FIGLA, PAPPA2, SEMA3F, MSX2, CCDC187, PPP2R5E, ST6GALNAC6, ADAM32, VIPR1, OIP5, PNLIPRP2, TAT, CNPY1, AP3M1, CELA1, CBLN4, FKTN, CATSPER2, RAB11A, MPC1, OVOL1,
TPGS2, SLC35H1, OVCA2, SMOX, GUCA2B, CELA2A, HMX2, SHISA2, TMEM121, STRN, PMPCB, RC3H1, SDC1, NPAS3, RNASE1, FBXL12, NSMCE4A, CD180, PDIA2, ECH1, FSCN3, CLPB, CADM1, WAPL, TARBP2,
CA7, STAP2, RCAN1, NEUROD6, PRSS2, GRIA2, ORAI1, FXYD3, DCUN1D5, HAPLN1, GRID2, UGT2B10, SPOCK1, PDYN, HSPB1, UCN3, KRT19, MLLT3, ZDHHC21, LANCL3, LENG1, MAP6D1, MMP12, GTF2H4, LSR,
TTC23, LRFN5, MAPK9, FAP, MTSS2, AMY2A, RPRD2, CPA1, LKAAEAR1, GARIN4, ZNF385A, MRRF, TTC1, HSPB8, SLC2A12, EDN3, ADGRB3, FBXO34, SLFN13, ZBTB7B, MGAM, LOXL2, BCL2L15, SHH, RPS12,
RPL7, INSRR, APOF, HOXC8, LY9, N4BP3, GRIK1, DDX6, DRC11, CDC42EP1, PPM1G, SLC38A5, KCNH1, ICMT, HHEX, ADH1C, CWH43, USP48, KLB, CDH26, CLDN4, TEX15, DESI1, GSTM1

Study: GDS4320
Link: http://www.ncbi.nlm.nih.gov/geo/query/acc.cgi?acc=GDS4320
